Organism: Homo sapiens
Source: Harmonizome dataset LINCS L1000 CMAP Signatures of Differentially Expressed Genes for Small Molecules
Set type: small molecule perturbation
Association: gene-small molecule associations by differential expression of gene following small molecule perturbation
Measurement: gene expression by L1000 assay

Increased expression (126):
- 1060P11.3
- ADM (adrenomedullin)
- AKAP8L (A-kinase anchoring protein 8 like)
- AKR1C3 (aldo-keto reductase family 1 member C3)
- ANXA3 (annexin A3)
- ARPP19 (cAMP regulated phosphoprotein 19)
- ATF3 (activating transcription factor 3)
- ATP1B1 (ATPase Na+/K+ transporting subunit beta 1)
- BHLHE40 (basic helix-loop-helix family member e40)
- BRD4 (bromodomain containing 4)
- BTG3 (BTG anti-proliferation factor 3)
- CAV2 (caveolin 2)
- CCN1 (cellular communication network factor 1)
- CCN2 (cellular communication network factor 2)
- CCN5 (cellular communication network factor 5)
- CCNL1 (cyclin L1)
- CD55 (CD55 molecule (Cromer blood group))
- CD59 (CD59 molecule (CD59 blood group))
- CHIC2 (cysteine rich hydrophobic domain 2)
- CITED2 (Cbp/p300 interacting transactivator with ED-rich tail 2)
- CLEC5A (C-type lectin domain containing 5A)
- CPM (carboxypeptidase M)
- CREM (cAMP responsive element modulator)
- CST6 (cystatin E/M)
- CTSC (cathepsin C)
- CXADR (CXADR cell adhesion molecule)
- CXCL8 (C-X-C motif chemokine ligand 8)
- CXCL9 (C-X-C motif chemokine ligand 9)
- CYP1A1 (cytochrome P450 family 1 subfamily A member 1)
- DHCR7 (7-dehydrocholesterol reductase)
- DLX2 (distal-less homeobox 2)
- DPT (dermatopontin)
- DUSP1 (dual specificity phosphatase 1)
- DUSP4 (dual specificity phosphatase 4)
- EGR1 (early growth response 1)
- ELOVL4 (ELOVL fatty acid elongase 4)
- EZR (ezrin)
- F2RL1 (F2R like trypsin receptor 1)
- FGFBP1 (fibroblast growth factor binding protein 1)
- FNDC3B (fibronectin type III domain containing 3B)
- FOS (Fos proto-oncogene, AP-1 transcription factor subunit)
- FOSB (FosB proto-oncogene, AP-1 transcription factor subunit)
- FOSL1 (FOS like 1, AP-1 transcription factor subunit)
- FOSL2 (FOS like 2, AP-1 transcription factor subunit)
- FOXO3 (forkhead box O3)
- GADD45B (growth arrest and DNA damage inducible beta)
- GATA6 (GATA binding protein 6)
- GDE1 (glycerophosphodiester phosphodiesterase 1)
- GPNMB (glycoprotein nmb)
- GSTP1 (glutathione S-transferase pi 1)
- H1-2 (H1.2 linker histone, cluster member)
- H2BC8 (H2B clustered histone 8)
- HBP1 (HMG-box transcription factor 1)
- HES1 (hes family bHLH transcription factor 1)
- ID2 (inhibitor of DNA binding 2)
- ID4 (inhibitor of DNA binding 4)
- IDO1 (indoleamine 2,3-dioxygenase 1)
- IER2 (immediate early response 2)
- IER3 (immediate early response 3)
- IGF2BP3 (insulin like growth factor 2 mRNA binding protein 3)
- IGFBP3 (insulin like growth factor binding protein 3)
- IGFBP4 (insulin like growth factor binding protein 4)
- IGFBP5 (insulin like growth factor binding protein 5)
- IL13RA2 (interleukin 13 receptor subunit alpha 2)
- IRF6 (interferon regulatory factor 6)
- JUN (Jun proto-oncogene, AP-1 transcription factor subunit)
- JUNB (JunB proto-oncogene, AP-1 transcription factor subunit)
- KDM3A (lysine demethylase 3A)
- KDM5B (lysine demethylase 5B)
- KDM6B (lysine demethylase 6B)
- KLF10 (KLF transcription factor 10)
- KLF4 (KLF transcription factor 4)
- KLF6 (KLF transcription factor 6)
- KLHL24 (kelch like family member 24)
- KLK5 (kallikrein related peptidase 5)
- KRT6B (keratin 6B)
- LDLR (low density lipoprotein receptor)
- LUM (lumican)
- MAFF (MAF bZIP transcription factor F)
- MAN1A1 (mannosidase alpha class 1A member 1)
- MCL1 (MCL1 apoptosis regulator, BCL2 family member)
- MEG3 (maternally expressed 3)
- MMP10 (matrix metallopeptidase 10)
- NAPA (NSF attachment protein alpha)
- NFKBIA (NFKB inhibitor alpha)
- NR4A1 (nuclear receptor subfamily 4 group A member 1)
- NR4A3 (nuclear receptor subfamily 4 group A member 3)
- NRG1 (neuregulin 1)
- NRIP1 (nuclear receptor interacting protein 1)
- NUP58 (nucleoporin 58)
- NXN (nucleoredoxin)
- OSR2 (odd-skipped related transciption factor 2)
- PAFAH1B1 (platelet activating factor acetylhydrolase 1b regulatory subunit 1)
- PALLD (palladin, cytoskeletal associated protein)
- PCK1 (phosphoenolpyruvate carboxykinase 1)
- PLCB3 (phospholipase C beta 3)
- PNKP (polynucleotide kinase 3'-phosphatase)
- PPP1R15A (protein phosphatase 1 regulatory subunit 15A)
- RAB11FIP1 (RAB11 family interacting protein 1)
- RGS2 (regulator of G protein signaling 2)
- RND3 (Rho family GTPase 3)
- RRAS2 (RAS related 2)
- SAT1 (spermidine/spermine N1-acetyltransferase 1)
- SC5D (sterol-C5-desaturase)
- SDC2 (syndecan 2)
- SERPINB2 (serpin family B member 2)
- SFRP1 (secreted frizzled related protein 1)
- SINHCAF (SIN3-HDAC complex associated factor)
- SLC2A3 (solute carrier family 2 member 3)
- SOX4 (SRY-box transcription factor 4)
- STOM (stomatin)
- TBX3 (T-box transcription factor 3)
- TCF7L2 (transcription factor 7 like 2)
- TFAP2B (transcription factor AP-2 beta)
- THBS1 (thrombospondin 1)
- TIPARP (TCDD inducible poly(ADP-ribose) polymerase)
- TMSB15A (thymosin beta 15A)
- TNFAIP3 (TNF alpha induced protein 3)
- TSC22D2 (TSC22 domain family member 2)
- TSKU (tsukushi, small leucine rich proteoglycan)
- TUFT1 (tuftelin 1)
- TXNIP (thioredoxin interacting protein)
- WEE1 (WEE1 G2 checkpoint kinase)
- ZFP36 (ZFP36 zinc finger CCCH-type)
- ZFP36L1 (ZFP36 like 1 zinc finger CCCH-type)
- ZMYM2 (zinc finger MYM-type containing 2)

Decreased expression (74):
- ACTA2 (actin alpha 2, smooth muscle)
- ADD3 (adducin 3)
- ANP32A (acidic nuclear phosphoprotein 32 family member A)
- ANXA6 (annexin A6)
- APPBP2 (amyloid beta precursor protein binding protein 2)
- ATMIN (ATM interactor)
- ATP1A2 (ATPase Na+/K+ transporting subunit alpha 2)
- ATP2B2 (ATPase plasma membrane Ca2+ transporting 2)
- ATP6V0E2 (ATPase H+ transporting V0 subunit e2)
- B3GNT1
- BRCA1 (BRCA1 DNA repair associated)
- C2CD5 (C2 calcium dependent domain containing 5)
- C3 (complement C3)
- C6orf62 (chromosome 6 open reading frame 62)
- CANT1 (calcium activated nucleotidase 1)
- CBR3 (carbonyl reductase 3)
- CFB (complement factor B)
- CHL1 (cell adhesion molecule L1 like)
- CPE (carboxypeptidase E)
- CRISP3 (cysteine rich secretory protein 3)
- CSK (C-terminal Src kinase)
- CX3CR1 (C-X3-C motif chemokine receptor 1)
- DNAJB1 (DnaJ heat shock protein family (Hsp40) member B1)
- EBAG9 (estrogen receptor binding site associated antigen 9)
- FANCF (FA complementation group F)
- FGF1 (fibroblast growth factor 1)
- GALNT10 (polypeptide N-acetylgalactosaminyltransferase 10)
- INTS3 (integrator complex subunit 3)
- ITGB1BP1 (integrin subunit beta 1 binding protein 1)
- LONP2 (lon peptidase 2, peroxisomal)
- MAP2K6 (mitogen-activated protein kinase kinase 6)
- MAP4K4 (mitogen-activated protein kinase kinase kinase kinase 4)
- MEIS1 (Meis homeobox 1)
- METTL13 (methyltransferase 13, eEF1A N-terminus and K55)
- NMRK1 (nicotinamide riboside kinase 1)
- NREP (neuronal regeneration related protein)
- PCYOX1L (prenylcysteine oxidase 1 like)
- PDS5A (PDS5 cohesin associated factor A)
- PLAC8 (placenta associated 8)
- PLAT (plasminogen activator, tissue type)
- PMS1 (PMS1 homolog 1, mismatch repair system component)
- POLG2 (DNA polymerase gamma 2, accessory subunit)
- PPP1R3C (protein phosphatase 1 regulatory subunit 3C)
- PRKCA (protein kinase C alpha)
- PRR7 (proline rich 7, synaptic)
- PSMG1 (proteasome assembly chaperone 1)
- PTP4A3 (protein tyrosine phosphatase 4A3)
- RAB15 (RAB15, member RAS oncogene family)
- RAB29 (RAB29, member RAS oncogene family)
- RNASET2 (ribonuclease T2)
- RRS1 (regulator of ribosome synthesis 1)
- S100B (S100 calcium binding protein B)
- SEL1L3 (SEL1L family member 3)
- SEPTIN9 (septin 9)
- SLC26A2 (solute carrier family 26 member 2)
- SLC37A4 (solute carrier family 37 member 4)
- SPDEF (SAM pointed domain containing ETS transcription factor)
- SPINK1 (serine peptidase inhibitor Kazal type 1)
- SRGN (serglycin)
- SRPX (sushi repeat containing protein X-linked)
- STAMBP (STAM binding protein)
- STEAP3 (STEAP3 metalloreductase)
- TBC1D31 (TBC1 domain family member 31)
- TCN1 (transcobalamin 1)
- TRAK2 (trafficking kinesin protein 2)
- TSEN2 (tRNA splicing endonuclease subunit 2)
- USP34 (ubiquitin specific peptidase 34)
- UTP14A (UTP14A small subunit processome component)
- XBP1 (X-box binding protein 1)
- XPOT (exportin for tRNA)
- ZNF185 (zinc finger protein 185 with LIM domain)
- ZNF302 (zinc finger protein 302)
- ZNF32 (zinc finger protein 32)
- ZNF512B (zinc finger protein 512B)

Gene list: BRD-A94756469_-666_MCF7_6.0_h_10.0_um
